Set: CPC005 A375 24H-cmpd-1-10.0
Species: Homo sapiens
Database: Enrichr library LINCS L1000 Chem Pert
Set type: genes differentially expressed after treatment with a drug or compound
Resource: https://clue.io/

Up-regulated or higher (76):
BMP7, C11orf71, CHMP4A, TMT1A, PLCB3, TCERG1, NPAS2, EI24, INKA2, IARS2, CHST3, SZRD1, DR1, CCDC59, GPR22, ODR4, EDEM3, DDB2, GLP2R, P4HA2, ECD, NOS3, LSM14A, H2BC4, EDA,
KLF3-AS1, CENPS, DENND1A, BCL7C, UBQLN2, CAST, DGCR11, CCND2, PRCP, DCAF6, TAF1A, NSDHL, HOMER2, CACNG4, HLF, CEP104, COIL, ITGA7, BTBD3, ALG8, BGN, DYSF, CCDC81, PPP2R5D, EZH2,
PTK2B, SGF29, MTERF3, ARHGEF2, IFNA2, RAD50, ELOVL6, ELF5, HNF4G, PAGR1, IER3, EPHX2, HEMK1, UBE2C, CACNG5, C1orf116, ARSD, ARHGAP28, B4GALT7, FOXC2, APOE, HLTF, CHD8, IL16, SMNDC1,
PTPN22

Down-regulated or lower (87):
PEBP1, ASCL1, CALM1, AUP1, NDUFS3, GPLD1, ACTB, HAX1, ZNF79, MFNG, LSR, PRUNE1, ENSA, TMEM97, DNAJC9, COPS2, ARHGAP33, CNOT3, PRG4, ADH5, LILRA6, CD33, PRR5, CNOT8, CHD3,
APPBP2, ZNHIT2, DUSP3, EML3, AKR1C1, DLD, BCAT1, HFE, KCNN2, NAV2, ECPAS, IGFALS, TNFRSF4, POU4F3, EBP, MYL9, BNC1, BRIX1, MIA2, ZNF783, SYNRG, RPL23AP7, DNAH3, STAMBP, CES3,
TDRD3, MYO1F, COCH, ALDOA, WASF3, ZNHIT6, STAT5B, HES1, POU4F2, NPRL3, KIAA0319L, DENR, CLEC1B, NRXN2, KRAS, GMNN, DAXX, DDR2, KCNAB1, HBB, CROCCP3, ATXN10, CLU, CDC16, CLEC7A,
CEP68, CENPC, GAPDH, LHCGR, IGF1R, IFI44L, TM9SF3, CD27, PRKCI, CD80, ANK1, ZNHIT3
